# Regorafenib_NCI-H2030

Organism: Homo sapiens
Source: Harmonizome dataset Tahoe Therapeutics Tahoe 100M Perturbation Atlas
Set type: drug perturbation
Association: gene-drug perturbation associations by differential expression of gene following drug perturbation
Measurement: gene expression by RNA-seq

Regorafenib perturbation in NCI-H2030 cell line (Tahoe Therapeutics)

Increased expression (100):
AKAP12, TFPI2, ROBO2, TXNRD1, IGF2, GRAMD1B, SLC38A2, FGB, CCNL1, WDR43, NPM1, GAPDH, PTK2, YBX3, LDHA, PTMA, SYNCRIP, PPP3CA, HDAC9, RPS4Y1, PLOD2, THSD4, HNRNPH3, HSP90AA1, AP2B1,
BCLAF1, PABPC1, STC1, KDM3A, TOP2A, RBPJ, UTRN, TTC28, TPD52, NQO1, BNIP3L, USP3, CSGALNACT1, YWHAE, PAWR, ERRFI1, ACACA, RASAL2, HSP90AB1, ACTG1, KLF6, PDIA6, NUP58, CYRIB, BIRC2,
YME1L1, FLNB, ANXA1, FOS, BASP1, CALM2, NOLC1, UBAP2L, NOL10, DYNC1H1, MACF1, ENO1, ZBTB20, RNF145, DST, RPL4, MIER1, WBP11, THBS1, ERBIN, ARHGEF12, RBM25, SRRM2, MCL1, MAP1LC3B,
SLC2A3, HNRNPDL, ARHGEF28, VMP1, ANLN, ACTR3, TBC1D5, CHN1, CITED2, SLC35F3, RBM8A, BZW1, BICC1, HNRNPR, MAML3, MKI67, EIF4A2, SOX4, MLLT10, SRRM1, CASC3, TRA2B, PUM1, DDX5, HNRNPM

Decreased expression (100):
MT2A TMSB10 HSPA5 ARIH1 EIF1 RPLP1 ZSWIM6 FTH1 VIM TPT1 RPL35A RPS12 PCBP2 HIVEP2 ELL2 RPL37 RPS20 VCL RPL30 FTL RPL31 RPS8 SLC38A1 RPL23 SMOC1
RPL37A LOC112694756 RPL28 SPRED2 ABTB2 MORF4L2 SOD2 COTL1 RPS17 TPM3 MYOF RPL36 ZFAND3 HLA-A HIBADH WAC CUL3 FNDC3B CSNK1A1 GFPT1 SAMD4A PITPNC1 YWHAZ ACTN1 RPS24
HSPD1 PCNX4 RPL13A POLR2A PMEPA1 STAT3 HLA-B HM13 RPS19 RPL11 LGALS1 RPL26 RAB7A ZEB1 ALCAM RPL34 SEMA3C ATF4 RPL9 SLC39A14 RUNX1 RPS21 MT1X RB1CC1 NFAT5
CDK13 TSC22D2 TBC1D8 EEF2 FBXO11 JMJD1C RPS27 TAF15 COX4I1 NT5C2 RAB22A RPS16 PPIA NNMT FLNA SENP6 ATP5F1E RPL36A MAP3K20 AKAP9 S100A10 IMMP2L PDLIM5 SLC7A5 NIPBL
